# CPC011 A549 6H-l-ornithine, n5-[imino(methylamino)methyl]-[cas]-10.0

Organism: Homo sapiens
Source: Enrichr library LINCS L1000 Chem Pert
Set type: genes differentially expressed after treatment with a drug or compound
Resource: https://clue.io/

Up-regulated or higher (141):
- CMAS (cytidine monophosphate N-acetylneuraminic acid synthetase)
- CBR3 (carbonyl reductase 3)
- PKLR (pyruvate kinase L/R)
- ASAP2 (ArfGAP with SH3 domain, ankyrin repeat and PH domain 2)
- HAVCR1 (hepatitis A virus cellular receptor 1)
- PRNP (prion protein (Kanno blood group))
- SHTN1 (shootin 1)
- MTMR4 (myotubularin related protein 4)
- TCF3 (transcription factor 3)
- MFNG (MFNG O-fucosylpeptide 3-beta-N-acetylglucosaminyltransferase)
- EDEM1 (ER degradation enhancing alpha-mannosidase like protein 1)
- CLCNKB (chloride voltage-gated channel Kb)
- FXYD7 (FXYD domain containing ion transport regulator 7)
- ANK1 (ankyrin 1)
- DTNA (dystrobrevin alpha)
- IBTK (inhibitor of Bruton tyrosine kinase)
- AFF1 (ALF transcription elongation factor 1)
- NOTCH1 (notch receptor 1)
- HUS1 (HUS1 checkpoint clamp component)
- MAP7D1 (MAP7 domain containing 1)
- TMED5 (transmembrane p24 trafficking protein 5)
- HNRNPH3 (heterogeneous nuclear ribonucleoprotein H3)
- ATAD2 (ATPase family AAA domain containing 2)
- ACKR4 (atypical chemokine receptor 4)
- IFNW1 (interferon omega 1)
- FBLN2 (fibulin 2)
- PRR14 (proline rich 14)
- OAZ2 (ornithine decarboxylase antizyme 2)
- DCAF11 (DDB1 and CUL4 associated factor 11)
- IPO7 (importin 7)
- MICALL1 (MICAL like 1)
- ATXN2L (ataxin 2 like)
- NCAPD2 (non-SMC condensin I complex subunit D2)
- DTX2 (deltex E3 ubiquitin ligase 2)
- GNAT1 (G protein subunit alpha transducin 1)
- SLC27A3 (solute carrier family 27 member 3)
- PIGF (phosphatidylinositol glycan anchor biosynthesis class F)
- TOX (thymocyte selection associated high mobility group box)
- NR4A2 (nuclear receptor subfamily 4 group A member 2)
- CASKIN2 (CASK interacting protein 2)
- LRP3 (LDL receptor related protein 3)
- ATF1 (activating transcription factor 1)
- PPIA (peptidylprolyl isomerase A)
- PARD3 (par-3 family cell polarity regulator)
- IL22RA1 (interleukin 22 receptor subunit alpha 1)
- LHX1 (LIM homeobox 1)
- CCDC85B (coiled-coil domain containing 85B)
- ARHGEF12 (Rho guanine nucleotide exchange factor 12)
- LEPR (leptin receptor)
- GNA15 (G protein subunit alpha 15)
- NPRL3 (NPR3 like, GATOR1 complex subunit)
- PLEKHH3 (pleckstrin homology, MyTH4 and FERM domain containing H3)
- COCH (cochlin)
- LPAR2 (lysophosphatidic acid receptor 2)
- CASP1 (caspase 1)
- PPFIBP2 (PPFIB scaffold protein 2)
- RAB3GAP1 (RAB3 GTPase activating protein catalytic subunit 1)
- VAV3 (vav guanine nucleotide exchange factor 3)
- DKFZP434A062 (uncharacterized LOC26102)
- KLK8 (kallikrein related peptidase 8)
- NPEPL1 (aminopeptidase like 1)
- ACBD3 (acyl-CoA binding domain containing 3)
- LAMA2 (laminin subunit alpha 2)
- TCFL5 (transcription factor like 5)
- COPS7B (COP9 signalosome subunit 7B)
- CACNA1I (calcium voltage-gated channel subunit alpha1 I)
- HUNK (hormonally up-regulated Neu-associated kinase)
- SYNRG (synergin gamma)
- NPHP4 (nephrocystin 4)
- FYN (FYN proto-oncogene, Src family tyrosine kinase)
- HNRNPR (heterogeneous nuclear ribonucleoprotein R)
- CD164 (CD164 molecule)
- SMC3 (structural maintenance of chromosomes 3)
- TRPM3 (transient receptor potential cation channel subfamily M member 3)
- DDX31 (DEAD-box helicase 31)
- NFATC4 (nuclear factor of activated T cells 4)
- SLC35A3 (solute carrier family 35 member A3)
- ITIH4 (inter-alpha-trypsin inhibitor heavy chain 4)
- ITGB5 (integrin subunit beta 5)
- HOXB8 (homeobox B8)
- XPNPEP2 (X-prolyl aminopeptidase 2)
- AKR1C3 (aldo-keto reductase family 1 member C3)
- NPM1 (nucleophosmin 1)
- ITPR1 (inositol 1,4,5-trisphosphate receptor type 1)
- NTRK2 (neurotrophic receptor tyrosine kinase 2)
- RPA1 (replication protein A1)
- SOS2 (SOS Ras/Rho guanine nucleotide exchange factor 2)
- CLCN7 (Cl-/H+ antiporter 7)
- PDIA5 (protein disulfide isomerase family A member 5)
- PRKCI (protein kinase C iota)
- IFT74 (intraflagellar transport 74)
- YIPF1 (Yip1 domain family member 1)
- ARL4C (ARF like GTPase 4C)
- CCNE2 (cyclin E2)
- PTPRC (protein tyrosine phosphatase receptor type C)
- FGF14 (fibroblast growth factor 14)
- OAS1 (2'-5'-oligoadenylate synthetase 1)
- AGXT (alanine--glyoxylate aminotransferase)
- ADAMTS8 (ADAM metallopeptidase with thrombospondin type 1 motif 8)
- ADCY9 (adenylate cyclase 9)
- NOX4 (NADPH oxidase 4)
- KLK13 (kallikrein related peptidase 13)
- REEP4 (receptor accessory protein 4)
- CLPX (caseinolytic mitochondrial matrix peptidase chaperone subunit X)
- PSG3 (pregnancy specific beta-1-glycoprotein 3)
- OGDH (oxoglutarate dehydrogenase)
- ENPP1 (ectonucleotide pyrophosphatase/phosphodiesterase 1)
- MARS1 (methionyl-tRNA synthetase 1)
- CXCR5 (C-X-C motif chemokine receptor 5)
- IDS (iduronate 2-sulfatase)
- PTPN21 (protein tyrosine phosphatase non-receptor type 21)
- GGA2 (golgi associated, gamma adaptin ear containing, ARF binding protein 2)
- BNIP3 (BCL2 interacting protein 3)
- SLC1A4 (solute carrier family 1 member 4)
- CCDC30 (coiled-coil domain containing 30)
- HS6ST1 (heparan sulfate 6-O-sulfotransferase 1)
- PRDM4 (PR/SET domain 4)
- LMO4 (LIM domain only 4)
- LPCAT4 (lysophosphatidylcholine acyltransferase 4)
- BEX4 (brain expressed X-linked 4)
- CEBPZ (CCAAT enhancer binding protein zeta)
- NR0B2 (nuclear receptor subfamily 0 group B member 2)
- RREB1 (ras responsive element binding protein 1)
- DLEC1 (DLEC1 cilia and flagella associated protein)
- NR3C1 (nuclear receptor subfamily 3 group C member 1)
- KIAA0509
- CALU (calumenin)
- IL27RA (interleukin 27 receptor subunit alpha)
- OPA1 (OPA1 mitochondrial dynamin like GTPase)
- NR4A3 (nuclear receptor subfamily 4 group A member 3)
- CDC14A (cell division cycle 14A)
- HMOX1 (heme oxygenase 1)
- ID4 (inhibitor of DNA binding 4)
- ARHGEF18 (Rho/Rac guanine nucleotide exchange factor 18)
- IER3IP1 (immediate early response 3 interacting protein 1)
- AAK1 (AP2 associated kinase 1)
- HTR3A (5-hydroxytryptamine receptor 3A)
- PTPN22 (protein tyrosine phosphatase non-receptor type 22)
- ID3 (inhibitor of DNA binding 3)
- CDK16 (cyclin dependent kinase 16)
- BMP2 (bone morphogenetic protein 2)

Down-regulated or lower (57):
EIF1AX, ANKRD2, ADAMTS2, BLOC1S1, DDX52, CIB2, CA9, ATPAF2, RETREG2, FMO2, GPATCH8, B3GALT1, PAN2, CEP135, LST1, DDR1, CLASP2, ATF7IP, ALDH3B1, CHD3, BEND5, PARP2, MAN2B1, ATXN7L1, PRKAR1A,
NET1, UTP25, NCK2, ITGB5, HTRA2, ZNF287, RHOA, BTNL3, AMT, BGN, ASB4, COPS8, RFX5, ANGPT2, GPR135, ELP4, ABHD2, HESX1, CD209, SPEN, ABCC3, HNRNPH2, HNRNPH3, AIMP2, BLNK,
PSMA7, CDV3, GABRR2, DHRS12, DEPDC5, FRS2, C6orf62
